Organism: Homo sapiens
Source: Harmonizome dataset LINCS L1000 CMAP CRISPR Knockout Consensus Signatures
Set type: gene perturbation
Association: gene-gene associations by differential expression of gene A following perturbation of gene B
Measurement: gene expression by L1000 assay

Increased expression (250):
APPBP2, PROM1, CXCL14, APOD, MMP7, ICMT, AOC1, RBM8A, AQP1, TIMP1, PTP4A2, RNASE1, GSE1, SERPINF1, TFF1, CSNK2A2, MAOA, SAP18, DMD, RTN3, CD200, DEFB1, GOLGA8H, SCNN1A, NT5E,
SLC15A2, PODXL, ATP2A2, TSPAN7, TSPAN12, CEP15, SERPINB9, SNX1, ANKRD28, ASRGL1, SORBS1, DST, AVL9, TPPP3, TFPI, SMIM7, TFF3, NEBL, TCEA2, ECM1, TNKS, SPRY2, BAMBI, ACSL5, AQP3,
FBXO28, GUCY1A1, SLC5A6, GABRP, LEFTY1, C3, KCNJ16, NISCH, NR2F2, IRF8, TMEM158, SFRP1, GEM, PPP1CB, RAB22A, SRPX, TUBB2A, GMPR, SH3BGRL, PSIP1, PARM1, GABARAPL1, PCF11, LY75, ABCA8,
TRAPPC3, COX16, IFITM1, ARHGEF9, UGDH, PLAT, KRT19, MMP9, SF3A3, OPA1, HOPX, PTGDS, DCN, COBL, EFCAB14, PAPOLG, YPEL5, EFHD1, KLF11, CYBA, ZDHHC11, APLP2, EIF1, ATP11B, LCP1,
IL33, KLHDC10, TFPI2, SERPINB6, TMEM183A, AREG, AHI1, RCAN1, DYNLRB1, SDC4, HSDL2, MGLL, PTPRN2, DENND1B, P3H2, XPO7, LZTFL1, TOX3, SERPINA1, CREB3L2, COPZ1, TGM2, CTNND1, SLF2, GRB14,
TRAK2, CELF2, DPEP1, MED14, MACF1, MT1E, LARP4, CCL19, AMACR, LONP2, DCP2, ZMYM4, SACS, SEPTIN6, SLC1A1, TSPAN8, KRT23, TUBB2B, GREB1, ZCCHC24, PAFAH1B1, MAN1A2, ELF5, MPHOSPH9, TMEM176B,
C7, PRRC2B, HCLS1, CLDN10, NES, ELANE, IGFBP5, CSNK1E, FARP1, PRKCA, CYP1B1, ARIH2, DKFZP586I1420, PRAME, NFATC3, GSTA1, ACSM3, ALCAM, KIF13B, RASA4, HGD, SEC62, LARS1, LZTS3, MED13,
RLIG1, RBFOX2, PAN2, SLC7A1, NDRG3, RHOBTB3, PIEZO1, FHOD3, FXYD2, BCL11A, TRAPPC2, BAZ1B, MFAP3L, CFDP1, FGF9, HMGN3, SUB1, ABCC4, FBLN5, UBE2L3, MAPKAPK2, SEMA5A, MOB1A, ALDH8A1, MYH11,
PCGF2, CD74, GNA14, VAMP8, MED22, HNRNPA3, JADE2, NDRG2, FLT3, GSDMB, ZDHHC6, NQO2, DNASE1L3, HSPA2, FXYD6, ZNF24, GGT1, JADE1, OVGP1, DLK1, MCF2L, ANGEL2, SLCO4A1, TRIP10, PLXNA1,
DNAJB6, QPCT, FAM3C, PIP5K1B, TRIM8, AXL, NCALD, F3, ADH1B, ANKMY2, ZNF83, RGS16, CBR4, NFAT5, ZFP36L2, ACSF2, RIMS3, TMCC1, CX3CL1, MPZL1, NDRG1, DUSP22, CHKB, OSBPL3, FKTN

Decreased expression (249):
MRPL12, AMDHD2, IGF1R, SMAD3, NEAT1, AOPEP, MRPS16, ELOVL6, SKIC2, GBP1, HEATR1, CORO1C, MCL1, G3BP1, ID3, MARCHF6, ORMDL2, NFATC2IP, STC2, EIF5, PITX1, MRPS30, ETNK1, PMM2, TM4SF1,
KCNJ2, AKR1C2, MICALL1, TMEM135, COL11A1, KHNYN, GSPT1, SC5D, PAWR, MED28, GDE1, NDUFAB1, DHRS2, CA2, SRSF1, CREBZF, SLC2A6, GABRE, STAT1, H1-0, GZMA, NETO2, GFER, CHMP4A, CADM1,
BPNT2, ARPP19, PCCB, PDXK, MYO1B, DNM1L, FOSL2, PLK2, BST2, C21orf91, MEIS1, AP2B1, REEP5, LRPAP1, TMEM126B, MXD4, PCLAF, U2SURP, MRPL42, FLNB, ABCG1, ID1, CALCA, STOM, SLC35A3,
SELENOT, MRPL19, TCP11L1, YAP1, TMEM223, GGCX, TSEN2, POLR3E, FADS3, GINS4, MRPS12, IGF2BP3, BOP1, DHDDS, SPTSSA, MGAM, CTTN, WTAP, CD164, TRAM1, UQCRFS1, MAP4K4, TINF2, UBFD1, GABPB1,
CARHSP1, IDH3A, MARCHF5, MRTO4, NADK, ACSL3, F13A1, SFTPB, TSR1, IFRD2, RRS1, SYNCRIP, ADNP, CLNS1A, CXCL10, TMEM185B, SS18, LOX, KRT13, AGAP1, ADAM10, RSL1D1, CCL4, ZBED5, LYPD1,
AK2, ARF3, WDR73, MPDU1, MRPS28, CXCL9, CAV2, MRPL3, LRP4, GREM1, THBS1, SLC39A4, CKAP4, INPP4B, PSMA6, FADS1, TMEM248, TFRC, GBA1LP, OXA1L, HACD3, MAGEA1, TAF10, RMDN1, NUDT3,
CSRP3, SNX13, GCH1, TPD52, POU2AF1, IL21R, SLC16A1, POLR3K, CRIP1, UCK2, SORT1, NELL2, COA4, UBIAD1, AKR1C1, POP4, SLIT2, PTP4A3, SNAPC5, CDC73, PAK1, ITGA6, NCK1, SPTLC2, NARS2,
PTPRG, RABEP2, PPBP, WDR1, ALDH3A2, PLSCR3, MDK, FOXK2, METRN, KLHL9, SLCO3A1, PYCR3, HEBP2, ITCH, CEBPG, RPRD1A, VRK2, SPRR1B, SPTAN1, CLEC2B, PPAN, ATF7IP, MRPL57, ARMC1, MRPL35,
KRAS, PRMT5, PAICS, TXNDC15, MED21, CDS2, ZNRD2, MICA, TYMP, UBE2K, ATP6V1C1, ASPH, CDC50A, CIAO1, CAST, INSL6, KCTD15, TAX1BP3, FST, ENSA, KNOP1, IQGAP2, SH3GLB1, SRM, NCBP2,
TWIST1, TIMM8B, UBASH3A, SDC2, PFAS, FKBP11, SREBF1, GOT1, TOX, ADAM12, MKLN1, ANTKMT, PREPL, RBM28, ATF6, SIX2, RFC5, HCP5, TSLIG2, SEMA3F, CKS2, NPR3, TBX3, TCF3

Set: RBBP6
retinoblastoma binding protein 6. The retinoblastoma tumor suppressor (pRB) protein binds with many other proteins. In various human cancers, pRB suppresses cellular proliferation and is inactivated. Cell cycle-dependent phosphorylation regulates the activity of pRB. This gene encodes a protein which binds to underphosphorylated but not phosphorylated pRB. Multiple alternatively spliced transcript variants that encode different isoforms have been found for this gene. [provided by RefSeq, Jul 2008] (NCBI Entrez Gene Database, 5930)
Link: https://ncbi.nlm.nih.gov/gene/5930
